Organism: Homo sapiens
Source: Enrichr library LINCS L1000 Chem Pert
Set type: genes differentially expressed after treatment with a drug or compound
Resource: https://clue.io/

Up-regulated or higher (105):
ACKR3, ADD3, ADGRF5, ANOS1, ARPP19, ASNS, ASPN, ATP1A2, ATP2C1, BIRC2, BIRC3, BMP7, C1orf54, CADM1, CCL20, CEP350, CLEC2B, COL11A1, COL4A5, CRELD2, CSRP2, CST3, CSTA, DLX5, DST,
EGFL6, ERO1A, ESR1, FAM107A, FERMT2, FOLR1, GADD45B, GLUL, GPATCH8, GPC4, GPM6B, GRIA2, HEY1, HHEX, HIGD1A, HMOX1, HSD17B6, HSPA13, HSPB8, ITGAV, KCNJ16, KLHL24, LCN2, LOX, LTF,
MAFB, MAOB, MAP4K4, MAPKAPK5, MDK, MEF2C, MGST3, MMP9, MSX1, MT1F, MT1X, MXRA5, NIBAN1, NTRK2, NUCB2, OLR1, PCDH7, PCP4, PDE8B, PDLIM3, PHGDH, PIK3R1, PPM1H, PRDM2, RCAN1,
RGS1, RGS10, RPS5, SAT1, SCP2, SDC2, SEC14L2, SELENOP, SERPINA1, SERPINA3, SH3BGR, SLC2A3, SNHG32, SOD2, SPARCL1, SPOCK1, STC1, TEX10, TF, TSC22D3, TSPAN7, TTC3, TXNIP, UGP2, WFDC2,
YPEL5, YTHDF1, ZBTB20, ZNF91, ZSCAN18

Down-regulated or lower (110):
- ACTN4 (actinin alpha 4)
- ADIRF (adipogenesis regulatory factor)
- AKR1B10 (aldo-keto reductase family 1 member B10)
- APEX1 (apurinic/apyrimidinic endodeoxyribonuclease 1)
- AQP3 (aquaporin 3 (Gill blood group))
- ARFIP2 (ARF interacting protein 2)
- ATP2A3 (ATPase sarcoplasmic/endoplasmic reticulum Ca2+ transporting 3)
- BASP1 (brain abundant membrane attached signal protein 1)
- BAZ1A (bromodomain adjacent to zinc finger domain 1A)
- C7 (complement C7)
- CCNA2 (cyclin A2)
- CCND1 (cyclin D1)
- CD24 (CD24 molecule)
- CDC20 (cell division cycle 20)
- CDC25B (cell division cycle 25B)
- CDC42EP3 (CDC42 effector protein 3)
- CKS2 (CDC28 protein kinase regulatory subunit 2)
- DDC (dopa decarboxylase)
- DDX10 (DEAD-box helicase 10)
- DNAJA1 (DnaJ heat shock protein family (Hsp40) member A1)
- DNAJB1 (DnaJ heat shock protein family (Hsp40) member B1)
- DPH2 (diphthamide biosynthesis 2)
- DUSP5 (dual specificity phosphatase 5)
- EBP (EBP cholestenol delta-isomerase)
- EIF4A1 (eukaryotic translation initiation factor 4A1)
- ERBB2 (erb-b2 receptor tyrosine kinase 2)
- FABP1 (fatty acid binding protein 1)
- FARSA (phenylalanyl-tRNA synthetase subunit alpha)
- FASN (fatty acid synthase)
- FDPS (farnesyl diphosphate synthase)
- FERMT1 (FERM domain containing kindlin 1)
- FLRT2 (fibronectin leucine rich transmembrane protein 2)
- FXYD3 (FXYD domain containing ion transport regulator 3)
- G3BP1 (G3BP stress granule assembly factor 1)
- GALE (UDP-galactose-4-epimerase)
- GAS1 (growth arrest specific 1)
- GATM (glycine amidinotransferase)
- GCH1 (GTP cyclohydrolase 1)
- HEATR1 (HEAT repeat containing 1)
- HMGCS1 (3-hydroxy-3-methylglutaryl-CoA synthase 1)
- HNRNPAB (heterogeneous nuclear ribonucleoprotein A/B)
- HPGD (15-hydroxyprostaglandin dehydrogenase)
- HSP90AA1 (heat shock protein 90 alpha family class A member 1)
- HSPA8 (heat shock protein family A (Hsp70) member 8)
- HSPD1 (heat shock protein family D (Hsp60) member 1)
- HSPH1 (heat shock protein family H (Hsp110) member 1)
- IMPDH2 (inosine monophosphate dehydrogenase 2)
- IPO4 (importin 4)
- JCHAIN (joining chain of multimeric IgA and IgM)
- JPT1 (Jupiter microtubule associated homolog 1)
- KLF5 (KLF transcription factor 5)
- KRT14 (keratin 14)
- KRT7 (keratin 7)
- LARP1 (La ribonucleoprotein 1, translational regulator)
- LDLR (low density lipoprotein receptor)
- LIG1 (DNA ligase 1)
- MAF (MAF bZIP transcription factor)
- MALL (mal, T cell differentiation protein like)
- MARCKS (myristoylated alanine rich protein kinase C substrate)
- MCM4 (minichromosome maintenance complex component 4)
- MCM7 (minichromosome maintenance complex component 7)
- MRPL12 (mitochondrial ribosomal protein L12)
- MRPS12 (mitochondrial ribosomal protein S12)
- MYC (MYC proto-oncogene, bHLH transcription factor)
- NHP2 (NHP2 ribonucleoprotein)
- NOP56 (NOP56 ribonucleoprotein)
- NPM1 (nucleophosmin 1)
- NT5E (5'-nucleotidase ecto)
- NUP62 (nucleoporin 62)
- OXA1L (OXA1L mitochondrial inner membrane insertase)
- PAICS (phosphoribosylaminoimidazole carboxylase and phosphoribosylaminoimidazolesuccinocarboxamide synthase)
- PCK1 (phosphoenolpyruvate carboxykinase 1)
- PCNA (proliferating cell nuclear antigen)
- PNP (purine nucleoside phosphorylase)
- POLE2 (DNA polymerase epsilon 2, accessory subunit)
- POP4 (POP4 ribonuclease P/MRP subunit)
- PQBP1 (polyglutamine binding protein 1)
- PRPS2 (phosphoribosyl pyrophosphate synthetase 2)
- PSIP1 (PC4 and SRSF1 interacting protein 1)
- PSMG1 (proteasome assembly chaperone 1)
- PTGER4 (prostaglandin E receptor 4)
- RARRES1 (retinoic acid receptor responder 1)
- RBM23 (RNA binding motif protein 23)
- S100A2 (S100 calcium binding protein A2)
- SCD (stearoyl-CoA desaturase)
- SERPINE2 (serpin family E member 2)
- SFRP1 (secreted frizzled related protein 1)
- SKIC2 (SKI2 subunit of superkiller complex)
- SKIC8 (SKI8 subunit of superkiller complex)
- SLC27A2 (solute carrier family 27 member 2)
- SMC4 (structural maintenance of chromosomes 4)
- STAR (steroidogenic acute regulatory protein)
- STIP1 (stress induced phosphoprotein 1)
- TAF10 (TATA-box binding protein associated factor 10)
- TIMM17B (translocase of inner mitochondrial membrane 17B)
- TOP2A (DNA topoisomerase II alpha)
- TOX3 (TOX high mobility group box family member 3)
- TP53 (tumor protein p53)
- TRIP13 (thyroid hormone receptor interactor 13)
- TSPAN8 (tetraspanin 8)
- TTLL12 (tubulin tyrosine ligase like 12)
- TUBA4A (tubulin alpha 4a)
- TYMS (thymidylate synthetase)
- UBE2S (ubiquitin conjugating enzyme E2 S)
- UBE3C (ubiquitin protein ligase E3C)
- UXT (ubiquitously expressed prefoldin like chaperone)
- VPS28 (VPS28 subunit of ESCRT-I)
- XK (X-linked Kx blood group antigen, Kell and VPS13A binding protein)
- XPO7 (exportin 7)
- YWHAE (tyrosine 3-monooxygenase/tryptophan 5-monooxygenase activation protein epsilon)

Gene set: LJP007 HT29 24H-DCC-2036-10
